CPC006 HT29 6H-ct-200783-10.0
Homo sapiens, Enrichr library LINCS L1000 Chem Pert

Set type: genes differentially expressed after treatment with a drug or compound
Resource: https://clue.io/

Up-regulated or higher (114):
AASS, ABCA1, ADCY2, ADCYAP1, ADH5, AKAP8L, ALDOB, ANK1, ANKRD12, AP2S1, APOE, ARID1A, BAZ2A, BBX, BNC2, BSPRY, C5, C6orf47, CALM3, CAPRIN1, CAPZA2, CCL17, CD81, CDC45, CDHR1,
CEP68, CFH, CLN3, CLU, CTTN, DAP, DEXI, DICER1, DTL, EDA2R, EDEM3, ENSA, EP300, EPOR, ERC2, ERGIC3, ERLIN1, FOXC2, GBE1, GSDME, HCRT, HLF, HLTF, HNF4G, HOMER2,
HSP90B1, HSPH1, IGHM, IL17RC, INVS, JPT2, KLHL21, LOXL1, LYRM1, MELK, MIA2, MNAT1, MTHFD2, NREP, NUDT21, PCDH7, PHGDH, PKLR, PLP1, PLS3, PLSCR2, PLXDC1, PLXNA1, PMM2, PODXL,
POLD4, POLR3F, PPM1B, PPP1R14B, PRX, PTK2B, REG1CP, RFPL2, RFX1, RGS5, RNASEH2A, RNF34, RPL18, RREB1, SERPINA6, SERPINB13, SH3BP5, SIKE1, SLC22A1, SLC29A1, SLC30A10, SLC38A7, SLC3A2, SMC1A, SOD2,
SPINK2, SPN, SPPL2B, SQLE, SRC, SRGN, SRPK3, SSTR3, SYNGR3, TADA3, TWF2, UBE2C, VWA7, ZNF586

Down-regulated or lower (52):
ABCC6 ADGRG1 AKR1C1 ALMS1 AP1S1 AURKA BEX4 CCDC30 CCDC33 CD209 CD80 CDC14B CLCA2 CLDN18 COPB2 COPS7B CTSE CYP4A11 DCP1A DTNA DTX2 DYRK2 ENPP1 EPAS1 EPM2A
FKBP1A GFPT1 GM2A GNAS HAVCR1 HPCAL4 IL13RA1 ITGA8 KIAA0509 L1CAM LDHC LMO4 LRRC15 NOS3 NPR1 NPRL2 NRSN2 NRTN NUBP2 RABEPK RAC2 RANBP9 RGS5 SPAG7 TDRD3
TMEM230 ZNF821
